IKBKB transient expression of constitutively active IKKβ(E human GSE20115 sample 2442
Homo sapiens, Enrichr library Gene Perturbations from GEO

Study: GSE20115
Set type: genes differentially expressed after knockdown, knockout, mutation or overexpression of the named gene
Resource: http://www.ncbi.nlm.nih.gov/geo/

Up-regulated or higher (482):
ACKR1, ACSL1, ADA2, ADM, AFAP1, AKAP19, ALCAM, AMZ2P1, ANK3, ANKDD1A, ANKRA2, ANKRD33B, ANKRD6, ANXA1, APOBEC3G, APOL3, APOL6, AQP4, ARHGAP25, ARHGAP31, ARID5A, ARSG, ASTN2, ATP4A, B2M,
BACC1, BCAR3, BCL2A1, BHLHE40, BIRC3, BRMS1L, BTG1, BTN2A2, C21orf91, C4BPB, CALHM6, CARD16, CAV1, CBLN3, CCDC28B, CCL1, CCL2, CCL20, CCL3, CCL4, CCL5, CCND1, CCND2, CCR7, CD274,
CD300LD-AS1, CD302, CD40, CD58, CD69, CD70, CD72, CD82, CD83, CD86, CDC42EP3, CFLAR, CHST11, CHST9, CLDN16, CLEC2B, CLIC2, CMAHP, CMPK2, COBL, COL1A1, COMMD1, CPEB4, CREB5, CREBRF,
CROT, CSAG3, CSF2RB, CTSO, CTSS, CXCL10, CXCL11, CXCL8, CXCL9, CXorf65, CYAT1, CYLD, CYP2B6, CYP2C19, CYRIA, DAPP1, DENND1B, DENND4A, DHRS3, DHX58, DKK1, DMD, DSC2, DTX4, DUSP10,
DUSP6, DZIP3, EBI3, EFNA1, EGR1, EGR2, EGR3, EHD1, EHD2, ELL2, EOMES, EPSTI1, ERFE, ERO1B, ETV5, FAM174A, FAS, FAT4, FBXO15, FBXO6, FBXW4, FCGRT, FDXR, FMNL3, FNDC1,
FOS, FRK, FSCN1, FSTL5, FTH1, FTH1P5, GADD45A, GADD45B, GADD45G, GAS6-AS1, GAS7, GATA3, GBP1, GBP2, GBP3, GBP4, GBP5, GCM1, GCSAM, GHRL, GJA1, GNG8, GOLIM4, GPR137B, GPR18,
GPR183, GRAMD1C, GUCY1B1, H2BC12, H2BC21, HCG26, HCP5, HERC5, HGC6.3, HLA-B, HLA-C, HLA-DMB, HLA-DOB, HLA-DPA1, HLA-DPB2, HLA-DQA1, HLA-DQB1, HLA-DRA, HLA-DRB1, HLA-DRB5, HLA-E, HLA-F, HLA-G, HLA-J, HLF,
HSD17B14, HSPA1A, HSPA6, HVCN1, ICAM1, ICAM3, ICOSLG, ID2, ID2B, IER3, IER5, IFIH1, IFIT1, IFIT2, IFIT3, IFNG, IFNGR1, IFNL1, IFNL2, IFNL3, IFT43, IGF1, IGF2R, IGFBP4, IGL,
IGLC1, IGLL3P, IGLV2-11, IGLV2-23, IKBKB, IL15, IL1B, IL21R, IL2RG, IL4R, IL6, INAVA, INHBA, INHBE, INPP1, INPP4B, IRAK2, IRF8, IRF9, IRX3, ISG15, ISG20, ITGB2, ITGB2-AS1, ITM2A,
ITPKC, IZUMO4, JADE2, JAG1, JAZF1, JUN, JUNB, KCNJ16, KCNJ2, KCNN4, KDM1B, KIAA1671, KIF25, KLF6, KLHL6, KLRK1, KMO, KREMEN2, KRT9, KYNU, LACTB, LAMP3, LGALS1, LGALS9, LHFPL2,
LHX2, LINC00158, LINC00173, LINC00520, LINC00597, LINC01215, LINC01619, LITATS1, LOC100133583, LOC100287525, LOC100288675, LOC100505474, LOC100505500, LOC100505584, LOC100505946, LOC100506128, LOC100506258, LOC100506589, LOC100506851, LOC100506935, LOC100507100, LOC100507397, LOC100507507, LOC100507516, LOC100510495,
LOC101928043, LOC101928767, LOC101929680, LOC284837, LOC285628, LOC728175, LPXN, LRMDA, LTA, LY75, LY86, MAFF, MAN1A1, MAP3K8, MDM2, MELTF, MGAM, MGC12488, MIR155HG, MKNK2, MMP10, MMP7, MREG, MROCKI, MS4A1,
MS4A14, MS4A7, MT1F, MT1H, MT1HL1, MT1X, MT2A, MVP, MYL5, NAMPT, NCF1, NCF1C, NCF2, NEK10, NEURL3, NFE2L3, NFKB1, NFKB2, NFKBIA, NFKBIE, NFKBIZ, NIBAN3, NKX6-3, NLRC5, NOL4,
NOTCH2, NOTCH2NLA, NR2F1-AS1, NR4A2, NT5DC1, NTNG1, OASL, OLAH, OPTN, PATL2, PCK1, PDGFA, PERP, PHOX2B, PIK3R5, PIM1, PIM2, PIPOX, PLA2G4C, PLAAT4, PLAT, PLAU, PLEK, PLK2, PLS3,
PMAIP1, PNKD, PPP1R15A, PRKCH, PRXL2B, PSMB9, PTGER4, PTPN14, PTPN3, PTPRN2, PTX3, PYHIN1, RAB12, RAP1A, RASSF2, RBFOX3, RBM24, RBP7, RCAN2, RELB, RESF1, REV3L, RGPD8, RGS1, RGS16,
RGS9, RIC1, RIGI, RIPK2, RND1, RNF144B, RNF19A, RNF19B, ROBO1, RPS6KC1, RSAD2, S1PR3, SALL1, SAMHD1, SCHIP1, SCN3A, SCN9A, SDC2, SEC14L1P1, SEC61A2, SERHL, SERPINB7, SERPINE1, SERPINF1, SESN3,
SGK1, SHOX2, SIDT1, SIDT2, SLAMF1, SLC16A6, SLC26A11, SLC4A4, SLC50A1, SMAD7, SMIM14, SNX11, SNX20, SNX9, SOCS1, SOX7, SP110, SPAG1, SPIB, SPPL2A, SRA1, SRGN, STAP1, STAR, STAT1,
STAT5A, STEAP1B, SWAP70, SYNGR2, TAGAP, TANK, TAP1, TAPBP, TAPBPL, TASL, TENT2, TIMP1, TMEM120A, TMEM178A, TMEM217, TNFAIP3, TNFAIP6, TNFAIP8, TNFRSF14, TNFRSF21, TNFRSF4, TNFRSF9, TNFSF13B, TNFSF4, TNFSF9,
TNIP2, TP63, TPRG1, TRAF1, TRAF3, TRANK1, TRIM69, TSGA10, TSPYL3, TUBB2A, TVP23B, TYK2, UBD, UNC119, UPP1, USP18, USP30-AS1, VASP, VAT1L, VCAM1, VNN2, WARS1, WDR11, WIPI1, XCL2,
XKR4, ZBTB10, ZC3HAV1, ZDHHC23, ZNF267, ZNFX1, ZSWIM5

Down-regulated or lower (118):
- ADRB2 (adrenoceptor beta 2)
- ALDH3A2 (aldehyde dehydrogenase 3 family member A2)
- ALKAL2 (ALK and LTK ligand 2)
- ANG (angiogenin)
- ASAP2 (ArfGAP with SH3 domain, ankyrin repeat and PH domain 2)
- BNIP3 (BCL2 interacting protein 3)
- BOLA3-DT (BOLA3 divergent transcript)
- C12orf57 (chromosome 12 open reading frame 57)
- CCM2L (CCM2 like scaffold protein)
- CD248 (CD248 molecule)
- CD9 (CD9 molecule)
- CD93 (CD93 molecule)
- CERK (ceramide kinase)
- CLEC11A (C-type lectin domain containing 11A)
- CORO2B (coronin 2B)
- CRYBB1 (crystallin beta B1)
- DCANP1 (dendritic cell associated nuclear protein 1)
- DHRS13 (dehydrogenase/reductase 13)
- DNAAF3 (dynein axonemal assembly factor 3)
- DOC2A (double C2 domain alpha)
- EFNA4 (ephrin A4)
- ENG (endoglin)
- EPHA7 (EPH receptor A7)
- ETHE1 (ETHE1 persulfide dioxygenase)
- FAR2P1 (fatty acyl-CoA reductase 2 pseudogene 1)
- FGFBP2 (fibroblast growth factor binding protein 2)
- FLT3 (fms related receptor tyrosine kinase 3)
- GCHFR (GTP cyclohydrolase I feedback regulator)
- GNAI1 (G protein subunit alpha i1)
- GPR65 (G protein-coupled receptor 65)
- H1-0 (H1.0 linker histone)
- H2AC16 (H2A clustered histone 16)
- HMX2 (H6 family homeobox 2)
- HOGA1 (4-hydroxy-2-oxoglutarate aldolase 1)
- ID3 (inhibitor of DNA binding 3)
- IFNB1 (interferon beta 1)
- IGDCC4 (immunoglobulin superfamily DCC subclass member 4)
- IGFBP2 (insulin like growth factor binding protein 2)
- IMPA2 (inositol monophosphatase 2)
- INSC (INSC spindle orientation adaptor protein)
- KCNJ5-AS1 (KCNJ5 antisense RNA 1)
- KHDC3L (KH domain containing 3 like, subcortical maternal complex member)
- KHDRBS3 (KH RNA binding domain containing, signal transduction associated 3)
- KIF15 (kinesin family member 15)
- KIF26A (kinesin family member 26A)
- KRT33B (keratin 33B)
- LAIR2 (leukocyte associated immunoglobulin like receptor 2)
- LGR5 (leucine rich repeat containing G protein-coupled receptor 5)
- LGR6 (leucine rich repeat containing G protein-coupled receptor 6)
- LINC01096 (long independently transcribed non-coding RNA 1096)
- LINC01214 (long independently transcribed non-coding RNA 1214)
- LOC100129069
- LOC100130357 (uncharacterized LOC100130357)
- LOC100289026 (putative ankyrin repeat domain-containing protein 20A4)
- LOC100505801
- LOC100506797
- LOC100996286
- LOC101928865
- LOC441179 (uncharacterized LOC441179)
- LOC729680
- LRRC34 (leucine rich repeat containing 34)
- MEX3B (mex-3 RNA binding family member B)
- MIR210HG (MIR210 host gene)
- MIR600HG (MIR600 host gene)
- MN1 (MN1 proto-oncogene, transcriptional regulator)
- MRC1 (mannose receptor C-type 1)
- NCR3LG1 (natural killer cell cytotoxicity receptor 3 ligand 1)
- NIPSNAP3B (nipsnap homolog 3B)
- NOG (noggin)
- OLIG1 (oligodendrocyte transcription factor 1)
- PALD1 (phosphatase domain containing paladin 1)
- PANTR1 (POU3F3 adjacent non-coding transcript 1)
- PCAT18 (prostate cancer associated transcript 18)
- PCDH12 (protocadherin 12)
- PFKFB4 (6-phosphofructo-2-kinase/fructose-2,6-biphosphatase 4)
- PGM1 (phosphoglucomutase 1)
- PLS1 (plastin 1)
- PPFIA4 (PPFI scaffold protein A4)
- PRDM7 (PR/SET domain 7)
- PREX1 (phosphatidylinositol-3,4,5-trisphosphate dependent Rac exchange factor 1)
- PROM1 (prominin 1)
- PROS1 (protein S)
- PRR7 (proline rich 7, synaptic)
- RAP1GAP2 (RAP1 GTPase activating protein 2)
- RASD1 (ras related dexamethasone induced 1)
- RASSF10 (Ras association domain family member 10)
- RASSF5 (Ras association domain family member 5)
- REEP6 (receptor accessory protein 6)
- RFLNB (refilin B)
- RGMB (repulsive guidance molecule BMP co-receptor b)
- RNASE4 (ribonuclease A family member 4)
- S100A13 (S100 calcium binding protein A13)
- S100A4 (S100 calcium binding protein A4)
- SATB1 (SATB homeobox 1)
- SCG5 (secretogranin V)
- SH3RF3 (SH3 domain containing ring finger 3)
- SHANK3 (SH3 and multiple ankyrin repeat domains 3)
- SIGLEC15 (sialic acid binding Ig like lectin 15)
- SLC16A10 (solute carrier family 16 member 10)
- SLC16A2 (solute carrier family 16 member 2)
- SLC27A4 (solute carrier family 27 member 4)
- SLITRK5 (SLIT and NTRK like family member 5)
- SMIM24 (small integral membrane protein 24)
- SOX11 (SRY-box transcription factor 11)
- STAT4 (signal transducer and activator of transcription 4)
- SV2A (synaptic vesicle glycoprotein 2A)
- TBC1D10C (TBC1 domain family member 10C)
- TERT (telomerase reverse transcriptase)
- THEM6 (thioesterase superfamily member 6)
- TIFAB (TIFA inhibitor)
- TMEM52 (transmembrane protein 52)
- TNNT1 (troponin T1, slow skeletal type)
- TREX2 (three prime repair exonuclease 2)
- TSPOAP1 (TSPO associated protein 1)
- TTC16 (tetratricopeptide repeat domain 16)
- UBQLN3 (ubiquilin 3)
- ZFP2 (ZFP2 zinc finger protein)
- ZNF114 (zinc finger protein 114)
